# guanfacine

Organism: Homo sapiens
Source: DSigDB
Evidence: expression signature from Connectivity Map microarrays

Down in MCF7 cells (1):
PTPRO

Up in PC3 cells (1):
KRT6B
